Organism: Homo sapiens
Source: Enrichr library LINCS L1000 Chem Pert
Set type: genes differentially expressed after treatment with a drug or compound
Resource: https://clue.io/

Up-regulated or higher (132):
- AAGAB (alpha and gamma adaptin binding protein)
- AASS (aminoadipate-semialdehyde synthase)
- ABCC6 (ATP binding cassette subfamily C member 6)
- ACAA2 (acetyl-CoA acyltransferase 2)
- ADAMTS7 (ADAM metallopeptidase with thrombospondin type 1 motif 7)
- ADAMTS8 (ADAM metallopeptidase with thrombospondin type 1 motif 8)
- ADGRL4 (adhesion G protein-coupled receptor L4)
- AGRN (agrin)
- AHCYL2 (adenosylhomocysteinase like 2)
- ALDH3A1 (aldehyde dehydrogenase 3 family member A1)
- ALG12 (ALG12 alpha-1,6-mannosyltransferase)
- ALOX5AP (arachidonate 5-lipoxygenase activating protein)
- AP3B1 (adaptor related protein complex 3 subunit beta 1)
- APMAP (adipocyte plasma membrane associated protein)
- APOE (apolipoprotein E)
- ARHGAP26 (Rho GTPase activating protein 26)
- ARHGEF3 (Rho guanine nucleotide exchange factor 3)
- ARID5B (AT-rich interaction domain 5B)
- ARL2BP (ARF like GTPase 2 binding protein)
- ARMC1 (armadillo repeat containing 1)
- ATAD2 (ATPase family AAA domain containing 2)
- ATP11A (ATPase phospholipid transporting 11A)
- ATP1A1 (ATPase Na+/K+ transporting subunit alpha 1)
- ATP2B1 (ATPase plasma membrane Ca2+ transporting 1)
- ATP5MJ (ATP synthase membrane subunit j)
- ATP6V0E1 (ATPase H+ transporting V0 subunit e1)
- ATXN2L (ataxin 2 like)
- B9D2 (B9 domain containing 2)
- BCLAF1 (BCL2 associated transcription factor 1)
- BET1 (Bet1 golgi vesicular membrane trafficking protein)
- BHLHE40 (basic helix-loop-helix family member e40)
- BLTP1 (bridge-like lipid transfer protein family member 1)
- BMP15 (bone morphogenetic protein 15)
- BTBD1 (BTB domain containing 1)
- C11orf71 (chromosome 11 open reading frame 71)
- C6orf62 (chromosome 6 open reading frame 62)
- CACNA1I (calcium voltage-gated channel subunit alpha1 I)
- CADM4 (cell adhesion molecule 4)
- CALU (calumenin)
- CAPN10 (calpain 10)
- CCDC59 (coiled-coil domain containing 59)
- CCKAR (cholecystokinin A receptor)
- CCR9 (C-C motif chemokine receptor 9)
- CD244 (CD244 molecule)
- CD80 (CD80 molecule)
- CDC14B (cell division cycle 14B)
- CDKN1C (cyclin dependent kinase inhibitor 1C)
- CDT1 (chromatin licensing and DNA replication factor 1)
- CERS4 (ceramide synthase 4)
- CHD8 (chromodomain helicase DNA binding protein 8)
- CLEC16A (C-type lectin domain containing 16A)
- CLN8 (CLN8 transmembrane ER and ERGIC protein)
- COPZ1 (coat protein complex I subunit zeta 1)
- COX7B (cytochrome c oxidase subunit 7B)
- CRBN (cereblon)
- CTNNAL1 (catenin alpha like 1)
- CTTN (cortactin)
- CYP3A43 (cytochrome P450 family 3 subfamily A member 43)
- DCAF11 (DDB1 and CUL4 associated factor 11)
- DDB1 (damage specific DNA binding protein 1)
- DHRS7 (dehydrogenase/reductase 7)
- DICER1 (dicer 1, ribonuclease III)
- DLEC1 (DLEC1 cilia and flagella associated protein)
- DOCK6 (dedicator of cytokinesis 6)
- DPF2 (double PHD fingers 2)
- DPYSL4 (dihydropyrimidinase like 4)
- EDA2R (ectodysplasin A2 receptor)
- EIF4E (eukaryotic translation initiation factor 4E)
- ENPP1 (ectonucleotide pyrophosphatase/phosphodiesterase 1)
- FOXC2 (forkhead box C2)
- GATA1 (GATA binding protein 1)
- GFPT2 (glutamine--fructose-6-phosphate transaminase 2)
- GLP2R (glucagon like peptide 2 receptor)
- HLA-DRA (major histocompatibility complex, class II, DR alpha)
- HOMER2 (homer scaffold protein 2)
- HSPA13 (heat shock protein family A (Hsp70) member 13)
- HSPH1 (heat shock protein family H (Hsp110) member 1)
- HTR5A (5-hydroxytryptamine receptor 5A)
- HYMAI (hydatidiform mole associated and imprinted)
- IBTK (inhibitor of Bruton tyrosine kinase)
- ICAM3 (intercellular adhesion molecule 3)
- ID3 (inhibitor of DNA binding 3)
- ID4 (inhibitor of DNA binding 4)
- ITCH (itchy E3 ubiquitin protein ligase)
- ITGB5 (integrin subunit beta 5)
- ITGBL1 (integrin subunit beta like 1)
- JAK2 (Janus kinase 2)
- JPT2 (Jupiter microtubule associated homolog 2)
- LHCGR (luteinizing hormone/choriogonadotropin receptor)
- LOC100506162
- LOXL3 (lysyl oxidase like 3)
- LRFN4 (leucine rich repeat and fibronectin type III domain containing 4)
- LRP3 (LDL receptor related protein 3)
- MAP4K1 (mitogen-activated protein kinase kinase kinase kinase 1)
- MELK (maternal embryonic leucine zipper kinase)
- MRPL24 (mitochondrial ribosomal protein L24)
- MTCL1 (microtubule crosslinking factor 1)
- NABP1 (nucleic acid binding protein 1)
- NALF2 (NALCN channel auxiliary factor 2)
- NEU2 (neuraminidase 2)
- NFATC4 (nuclear factor of activated T cells 4)
- NFKBIE (NFKB inhibitor epsilon)
- NNT (nicotinamide nucleotide transhydrogenase)
- NOSIP (nitric oxide synthase interacting protein)
- NPAS1 (neuronal PAS domain protein 1)
- NPEPL1 (aminopeptidase like 1)
- NPM1 (nucleophosmin 1)
- NPM3 (nucleophosmin/nucleoplasmin 3)
- NPR2 (natriuretic peptide receptor 2)
- NQO2 (N-ribosyldihydronicotinamide:quinone dehydrogenase 2)
- NRIP3 (nuclear receptor interacting protein 3)
- NSUN6 (NOP2/Sun RNA methyltransferase 6)
- P2RX5 (purinergic receptor P2X 5)
- P2RY14 (purinergic receptor P2Y14)
- PAX4 (paired box 4)
- PPP1R14B (protein phosphatase 1 regulatory inhibitor subunit 14B)
- PRCP (prolylcarboxypeptidase)
- PRDM2 (PR/SET domain 2)
- PTK2B (protein tyrosine kinase 2 beta)
- PTPN21 (protein tyrosine phosphatase non-receptor type 21)
- PTPRF (protein tyrosine phosphatase receptor type F)
- RAP1GAP (RAP1 GTPase activating protein)
- RBCK1 (RANBP2-type and C3HC4-type zinc finger containing 1)
- RNASEH2A (ribonuclease H2 subunit A)
- SH3BP5 (SH3 domain binding protein 5)
- SPAG7 (sperm associated antigen 7)
- SULT1E1 (sulfotransferase family 1E member 1)
- TAF4 (TATA-box binding protein associated factor 4)
- UGCG (UDP-glucose ceramide glucosyltransferase)
- WSB1 (WD repeat and SOCS box containing 1)
- XBP1 (X-box binding protein 1)
- ZNF768 (zinc finger protein 768)

Down-regulated or lower (90):
FEZ2 ZNF862 AMZ2 TBP KNOP1 ATP6V0C GLOD4 ARL3 C8A SNRPD3 HECW1 CALR ARID5A COPB2 IFRD2 PRKACA CRYBB1 DNAJC9 CACTIN CASP6 AHNAK CAPN6 C1GALT1 ASRGL1 CNOT4
FN3K OXCT1 CADM4 ERBB2 HNF4A CDH3 PIK3R3 DCTN1 FRMD4B DPY19L2P2 CBLB EIF1 CROCC DIAPH1 CPNE1 GOLPH3L CLTCL1 CREBL2 CNOT6 IGSF3 C2orf72 CDKN1A CYFIP2 TPM1 CD14
MBNL2 ETNK2 DICER1 CASP7 CDC25A ZNF593 TARBP1 METRN DDX5 GPER1 EAF2 CYP1A1 TPD52L2 ATF6 EPHB1 SLC35F2 HESX1 HNRNPL SRC TNFRSF21 PLPP3 ADD3 ADGRE5 NOL3 EML3
ILRUN GZMH BLOC1S1 CPOX AKAP13 CDS1 PAK6 FILIP1L DRD3 NGRN ACSL5 ACKR5 HGF CAPRIN2 CENPC

Gene list: CPC014 VCAP 6H-BRD-U86922168-10.0
